CPC006 THP1 6H-abt-888 (veliparib)-10.0
Homo sapiens, Enrichr library LINCS L1000 Chem Pert

Set type: genes differentially expressed after treatment with a drug or compound
Resource: https://clue.io/

Up-regulated or higher (94):
KCNK5, TBC1D1, INTS9, KERA, ZNF329, WASHC3, HMGA2, POLR2I, IL6ST, KDM4A, SACM1L, CARHSP1, KIF5B, KCND3, YRDC, IQCC, SLC25A13, AASS, ITGB1BP1, CCHCR1, RAB3GAP1, ARIH1, LOX, CLPX, NEMP1,
ATP6V1E1, LHCGR, USP15, DBI, TXNRD1, CAPG, COPS8, UBE3C, GZMK, ARID4B, ASB4, CAV2, OGT, TAOK2, ALOX5AP, NRG1, PPIA, HUNK, KAT8, ARPC2, ID4, PHKA1, WWC2, CCL5, APOOL,
PRDM10, NEU2, MLEC, EXT1, KDELR2, NTRK2, KATNA1, PRKAB1, RAB11FIP2, CLINT1, CHRNA5, PPFIBP2, SEC63, RBM42, AAGAB, NRXN2, DCP1A, CUL9, FRMPD1, PRDM16, HTR5A, ULK2, NCR1, NR0B2, WWOX,
KIF22, TIMELESS, ALG12, PGAM1, PGGT1B, IGF2R, NR0B1, TANC2, TNK2, BMAL1, TALDO1, ENDOU, HNRNPR, KAT6B, WASHC4, ITGA2B, ALDH3A2, NCAPD2, DMWD

Down-regulated or lower (41):
ACTG1, ADGRB1, AGXT, ARHGAP35, ARID1A, ARRB2, ASAP3, BABAM2, BAHD1, BCL7A, CAPNS1, CAPRIN1, CCDC92, CCNF, CD4, CD40, CD6, CHIC2, CYSLTR2, DKFZP547G183, DUSP4, EN1, ENO1, FOS, FPGS,
FXR1, GAL, HCG4, HNRNPL, HSPA1A, IARS2, IFT81, IL1R1, LRRC15, MLLT11, RMC1, SLC25A16, TNFRSF4, TPD52L2, ZNF821, ZSCAN16
